Genes Changed In Cerebellum Of Dox Treated FRDAkd Vs WT Mice At 20 Wk GSE98790
Homo sapiens, Enrichr library HDSigDB Human 2021

Study: GSE98790
Set type: gene signatures collected for Huntington's disease research
Resource: https://www.hdinhd.org/

Genes (51):
ACOT1, ACOT2, ADD1, ALDH1L1, ATP13A4, BBLN, CABP2, CASP1, COL23A1, CPSF4L, CX3CL1, CYB5R3, CYBA, CYP2D6, CYP2D7, CYP7B1, DCAF7, DPP3, DPY30, ETNPPL, FAM76A, FCRL2, FMOD, FXN, GASK1B,
GPRC5B, GSTK1, HSD3B7, IGFBP5, KCNE5, KRT24, LAPTM5, LRP11, MAF, MREG, OLFML1, PDLIM3, PDLIM4, PFKL, PPT1, RAB31, RIDA, SAT1, SLC1A2, SLC38A5, SNX4, SPAG1, TIMMDC1, TNC, TST,
WNT7B
